Organism: Homo sapiens
Source: CM4AI KOLF21J CRISPRi Gene Perturbation Atlas, Harmonizome

Up-regulated genes (250):
AATF, ABCA13, ACE2, ACR, ACSM4, ACTL10, ACTR2, ADAM32, ADGRB1, ADGRG7, AGAP2, AGFG1, AIPL1, ALG10B, ANKRA2, APOBEC1, APOO, AQP3, AQP7, ARSG, AVP, B3GNT9, BDNF, BEST1, C13orf46,
C3orf38, CAMKK2, CCDC27, CCN5, CCR1, CD28, CDH22, CDHR5, CEACAM20, CEBPE, CEP350, CLEC18B, CLEC6A, CNTN6, CORO6, COX7A1, CRTAM, CT55, CYP2D6, DEDD2, DEFB124, DES, DLK1, DNAAF6, DNAJC11,
DUS4L, EGFL6, EIF2S3B, EIF4A2, ELANE, ETV3L, EVI2A, EYS, F7, FAM216B, FES, FH, FLACC1, FOS, FOXI2, FRK, GAL3ST2, GCNT3, GDPD4, GIMAP4, GLUD2, GPBAR1, GRB14, H2BK1, HABP2,
HCRT, HDGFL2, HMX3, HOXC4, HPD, HPR, IBSP, IER3IP1, IL25, IL27, IMPDH2, IRGM, ISCA2, JKAMP, KANSL1L, KCNB1, KCNMB2, KCNT1, KLK3, KLK5, KRT20, KRT3, KRT36, KRT80, LDB2,
LOC124903233, LONRF3, MACROD1, MAGEB17, MAML3, MAS1, MAST3, MCHR2, MEPE, MESP1, MINAR2, MIOX, MISP, MMP13, MOV10, MPHOSPH8, MPHOSPH9, MPP4, MTMR4, MYF6, MYH7B, NCKIPSD, NDUFAF1, NDUFB1, NIPAL1,
NIPSNAP2, NLGN2, NOBOX, NPW, NPY2R, NRBF2, NT5C1B, NT5DC4, NTN1, ODF1, OR10A2, OR10G4, OR2B11, OR51I1, OR56A3, OR56A4, PABPC4, PALLD, PAX8, PAX9, PCDHGB4, PGM5, PHYKPL, PI16, PIWIL3,
PLPP4, PPP1R9B, PRB4, PRDM5, PRMT7, PROB1, PRR19, PRR9, PRSS21, PSD2, PTK6, PTPN2, RAB3GAP1, RARRES1, RBM47, RGPD4, RGS8, RNF185, RNF217, RNF227, RNF8, RPL13A, RSRC1, RTP4, RUNX3,
SAG, SCGN, SCN10A, SEC14L3, SELPLG, SEMA3E, SEMA4D, SERPINB7, SERPINE3, SH2D6, SLBP, SLC22A8, SLC23A3, SLC26A8, SLC29A3, SLC30A2, SLC47A1, SLC5A8, SLC6A2, SLCO1B1, SLTM, SMYD1, SNRPB2, SOSTDC1, SOWAHD,
SPDYE11, SPEGNB, SPPL2B, SSTR5, SSX2IP, STAB1, SYTL4, TAS2R1, TBC1D26, TBX20, TCEA3, TDRD6, TEX13C, TF, TGFB2, TGM2, THEM5, TLDC2, TM4SF19, TMEM139, TMEM150A, TMEM176A, TMEM191B, TMEM204, TMEM214,
TMEM255A, TMEM52B, TMEM86B, TRIM13, TSPO2, TSPYL6, TTC7B, TTLL4, TUBB1, UBQLNL, UNC45B, UNC93A, VCX3A, VILL, WDR19, ZBTB12, ZNF132, ZNF182, ZNF366, ZNF436, ZNF587, ZNF619, ZNF782, ZP2, ZSCAN5A

Silenced gene: GK3
